Organism: Homo sapiens
Source: Harmonizome dataset Tahoe Therapeutics Tahoe 100M Perturbation Atlas
Set type: drug perturbation
Association: gene-drug perturbation associations by differential expression of gene following drug perturbation
Measurement: gene expression by RNA-seq

Increased expression (100):
NAMPT TRIO FNDC3B GBE1 HMGA2 PTK2 HSP90AA1 CXCL8 ASPH ITGA1 RBPJ DCBLD2 NRG1 FAM13A ITGA2 HIF1A AHR MAP4K4 EPS8 ERO1A SOD2 NDRG1 ZNF292 DHX15 WAC
TMEM156 PSMD14 PLOD2 RNF145 NAP1L1 CADM1 SLC5A3 DST EFNA5 HELZ PTGS2 USP12 DOCK5 PPFIBP1 EREG NEK7 ZFAND3 GPRC5A RBM39 UBR5 NFKB1 PRELID2 RICTOR ANXA5 SPAG9
CD109 SPTBN1 DHX9 TXNRD1 ANKRD11 MYOF MARCHF6 APBB2 HNRNPU FXR1 TFG FHIP1A PPP2R2A SMAD3 P4HA1 HNRNPA2B1 HIPK2 LIMCH1 GRB10 MATR3 RUNX2 IRAK3 PGK1 PKM LRMDA
RLF NBAS NUP58 NRIP1 LRRFIP2 PDE4D SFTPA2 MYO1B PSD3 SEPTIN7 ACSL3 ADAM17 WDR43 KCNMA1 MACF1 RAB1A SLTM ADAM9 KMT2C YWHAZ HNRNPA1 YWHAE ZBTB20 SMG7 SPATS2L

Decreased expression (100):
GAPDH, MT2A, VCL, CYP1B1, FTL, EXT1, NTN4, RPS6, TMSB10, SQSTM1, PALLD, ZSWIM6, RPS19, VIM, RPL31, RPL35A, RPS16, RABGEF1, RPLP1, AKAP9, PTMA, KSR1, SOS1, INTS6, RPS27,
CD55, PABPC1, EGR1, HSP90B1, GCC2, ARL6IP1, LOC102724023, SEPTIN9, FHL2, GLCCI1, ATP2B1, RAB31, VMP1, RPL37A, NR3C1, NPAS2, RPS12, CLIP2, PITPNC1, RPS29, CRK, RPL34, AHRR, EIF1, RPLP2,
RPS8, NXN, WSB1, RPL12, ZCCHC7, RPL23, SDC2, EPAS1, LOC112694756, CDH11, ERN1, NHS, ANKHD1, TBC1D8, HLA-B, GOLGB1, RAB10, HSPA5, RPL18, FNDC3A, TPR, BPTF, MORF4L2, YBX1, RPL36,
UQCRB, TGFB1, MAP4K3, CEP350, GON4L, SP100, RBPMS, FBXO28, CCDC138, ABLIM1, UBXN4, RPL8, SLC38A2, SOX4, NCOA7, RPS21, ABCA1, ARPC2, POLR2A, SEC31A, RPS28, MAPKAPK2, RPS20, ABL2, WDR59

Set: Doxycycline (monohydrate)_SW 900
Doxycycline (monohydrate) perturbation in SW 900 cell line (Tahoe Therapeutics)
